# CRCGN013_HEPG2_24H:D12

Organism: Homo sapiens
Source: Harmonizome dataset Carcinogenome Chemical Perturbation Carcinogenicity Signatures
Set type: small molecule perturbation
Association: gene-small molecule perturbation associations by differential expression of gene following small molecule perturbation
Measurement: gene expression by L1000 assay

2-chloro-p-phenylenediamine sulfate 1.25 um perturbation at 24 h in HEPG2 (Carcinogenome)

Increased expression (26):
- LCN2 (lipocalin 2)
- SSBP2 (single stranded DNA binding protein 2)
- RPL39L (ribosomal protein L39 like)
- E2F2 (E2F transcription factor 2)
- JADE2 (jade family PHD finger 2)
- KLHL9 (kelch like family member 9)
- RAB21 (RAB21, member RAS oncogene family)
- TIAM1 (TIAM Rac1 associated GEF 1)
- CASP2 (caspase 2)
- PLSCR1 (phospholipid scramblase 1)
- DCUN1D4 (defective in cullin neddylation 1 domain containing 4)
- ST3GAL5 (ST3 beta-galactoside alpha-2,3-sialyltransferase 5)
- P4HTM (prolyl 4-hydroxylase, transmembrane)
- PRR15L (proline rich 15 like)
- NOSIP (nitric oxide synthase interacting protein)
- EGF (epidermal growth factor)
- CHEK2 (checkpoint kinase 2)
- KCNK1 (potassium two pore domain channel subfamily K member 1)
- SSR3 (signal sequence receptor subunit 3)
- VGLL4 (vestigial like family member 4)
- HMOX1 (heme oxygenase 1)
- PXMP2 (peroxisomal membrane protein 2)
- SRC (SRC proto-oncogene, non-receptor tyrosine kinase)
- LOC105379278 (putative tyrosine-protein phosphatase TPTE)
- SHB (SH2 domain containing adaptor protein B)
- CNPY3 (canopy FGF signaling regulator 3)

Decreased expression (22):
- TLCD3A (TLC domain containing 3A)
- PCNA (proliferating cell nuclear antigen)
- SLC7A5 (solute carrier family 7 member 5)
- OXA1L (OXA1L mitochondrial inner membrane insertase)
- LDHD (lactate dehydrogenase D)
- CHMP4B (charged multivesicular body protein 4B)
- PPP2R5E (protein phosphatase 2 regulatory subunit B'epsilon)
- MAP4K4 (mitogen-activated protein kinase kinase kinase kinase 4)
- EIF5 (eukaryotic translation initiation factor 5)
- ABL1 (ABL proto-oncogene 1, non-receptor tyrosine kinase)
- IARS2 (isoleucyl-tRNA synthetase 2, mitochondrial)
- THAP11 (THAP domain containing 11)
- ITGAE (integrin subunit alpha E)
- CNDP2 (carnosine dipeptidase 2)
- UGDH (UDP-glucose 6-dehydrogenase)
- CASP7 (caspase 7)
- FIS1 (fission, mitochondrial 1)
- CPSF4 (cleavage and polyadenylation specific factor 4)
- ADI1 (acireductone dioxygenase 1)
- TMEM184B (transmembrane protein 184B)
- CCNB1 (cyclin B1)
- DHRS7 (dehydrogenase/reductase 7)
